# estradiol mus musculus gpl7509 gse14774 chdir

Organism: Mus musculus
Source: Enrichr library Drug Perturbations from GEO 2014
Set type: genes differentially expressed after treatment with a drug or compound
Resource: http://www.ncbi.nlm.nih.gov/geo/

Up-regulated or higher (113):
Arhgef1 Pold2 Pls1 Kcnmb2 A030007N12Rik Srebf1 Arhgdia Asic3 Malt1 Txndc11 Utp14a Kcng4 Spata22 Zc3h15 Jakmip3 Trpm3 Samtor Zc3hav1l AA408650 H6pd Ciao3 SKINTL C5ORF44 Snx5 Tmem26
Nsun5 Ankef1 Lamc1 Cdkl3 Csgalnact2 Batf3 Oas1d Parn Eif4enif1 Igfbp4 Meis1 Cep152 ZNF160 Kif3a OS09G0337300 Uqcrh Hs2st1 Pnkp Parg Ppia Paip2b Dmd Bcl7b Ears2 Shisa4
Trpc4ap Uba7 Bcl6b Efemp2 Lurap1l CG10226 Slc52a3 DKFZP547J0410 Lrrn1 Gigyf1 Dnajc3 Galnt13 Lrp6 Mrpl36 Spire1 Ipo5 Rbm26 Pold4 Setd3 Park7 Or13c7d Gsr Uba3 Tab2 Uhrf1
1700031F10Rik Atp11b Wfdc15a Ilkap Tmem138 D10Bwg1070e C18ORF21 Zc3hav1 Trbv13-2 Nsg1 Gapdh Akt1 OS08G0509200 RP4-691N24.1 Gstp1 Gna11 Tarbp2 OS02G0679200 Cxcl1 Acot11 Nup93 Denr Tor1aip2 LP_2526 Gna13
HSP90AB6P Or3a1 Gmfg Pakap ATET Abhd12 Sucla2 BC061194 Nmi Gmeb2 LOC259245 Lce3c Slc25a40

Down-regulated or lower (137):
H1f2 Irf7 Htr4 Pfdn1 Terf2 Rmdn2 Gins2 CCL18 H2-T23 Gna11 Rpl6 Sox18 Vat1 Ywhaq Lect2 Epha5 Cldn10 Pgk2 C1ORF216 Ctsa Rasgrp3 Ifi27l2b Sephs2 Spata4 Dcx
RRN3P3 Rap2a LOC286087 Tsku Rarres2 Pphln1 Hprt1 Sf3b4 Mier1 Pde6h Elovl5 Pde7a Hebp1 Mpc1 Hnrnpa0 Saa1 Rpl24 AU022054 RGD1309291 CCL4L2 Dnah8 Slc5a7 Armc9 Prrc2c Srek1
HYCF P3h1 Dpp10 Heatr1 Unc119b Xpr1 B230217C12Rik Il20 Serpine1 Ctdp1 Fut8 Ism1 OS01G0880200 Nutm1 Zkscan4 Ttc17 Lst1 Ostc OS11G0481200 C330026N13Rik Trip13 HLA-DOB METF 8030451O07Rik Pomt2
Scaf11 Slc1a7 Impa1 Marchf6 Arhgef9 Fastkd2 Ddr2 1700112M02Rik Arpc4 Emc9 ZNF581 Plekha2 Sord Nsa2 Chrna9 Sptan1 C78763 Gga3 SRD1 Gramd2a Mal Pklr Deaf1 Taf8 Dync1li2
C1ORF229 Map1lc3b A930035D04Rik CG4830 Ptgis Oxct1 Kcnh2 Copz1 Shc2 Tlr9 Grik3 Scgb3a1 Mrps12 Myo1f Ing1 Ptgdr Klrb1a CG1640 Ccdc40 Slc30a6 Dock11 Cdsn OS02G0448600 Zcchc8 Abi3
Ntm Haus8 Kank1 Lig1 Txn1 Lats2 Tctn3 Cckbr Polr2k Myc Glul Akap11

Study: GSE14774
